# Highly Clonogenic Biliary Duct GSE73897 1

Organism: Mus musculus
Source: Enrichr library RNAseq Automatic GEO Signatures Mouse
Set type: genes differentially expressed between conditions of a GEO RNA-seq study

Up-regulated or higher (250):
Miga1, Hnrnph1, GM21962, Metap1d, Gm14391, GM9864, GM17555, Mlxipl, Rnpc3, Tmem72, B4galt3, Trim39, BC005561, Adamts10, Cpe, Msln, Tnfrsf11b, Pdzd7, Tcf4, Plin4, Traf5, D830030K20Rik, Mamdc4, Podn, Tle2,
Rapgefl1, Tns2, Gcnt1, Cttnbp2, Safb2, Tmeff2, Krit1, Abcc10, Dock6, BC021767, Ccnl2, Pclo, Als2cl, Gm14654, Cd209c, Araf, Nbeal2, Cep85, Amy1, Zcchc7, Ggnbp1, Paxbp1, Fgf2, Cmah, Aldh1a2,
Pcgf2, Myo15b, Nrbp2, Mid1, Igsf9, Nol4l, Pnn, Carf, Ano9, Slfn9, Zfp692, Aebp1, Adgrf3, Wnt2b, Mylk, Gm17131, Lmbr1l, Celf3, Arhgap33, Gm5316, Slc16a7, Lrrn4, AC132444.6, H2-Q5, Caps2,
Col3a1, Folh1, Gpc3, Adam33, AC139131.1, Zfp619, Bst1, Angptl7, Gm42785, Dpf1, AA986860, Slc7a14, Plekhg2, Rspo1, Sema3d, Mtrnr2l7, Tnfrsf18, GM21750, Mrip-ps, Ly6h, Ephb1, Lypd1, Enpp6, Adgrd1, Dcn,
Kif12, GM21897, Zfp970, Muc16, Myo19, Gm3052, Hmgn5, Sfi1, Vamp1, Kcnh7, Stra6, Dmkn, Col11a2, Gm45038, Afap1l2, Ppox, Gabbr1, Cd46, Cd200, Zfc3h1, Zfp697, Flrt2, Hnf1a, Myom1, Zfp579,
Prl8a1, Bmal2, Bicd1, Fgf1, Eif5b, Lgals7, Psg16, Crb1, Agtpbp1, Sulf1, Gm19065, F830016B08Rik, Ptpn18, Atxn2l, Gm42878, Rmnd1, R3hdm1, Npff, Spaca6, Rbm8a2, Gm13002, Sfrp2, RP24-560O24.2, Mapk15, Chd9,
Pla2g4e, Mtcp1, Slc2a4rg-ps, Wdr97, Snrnp70, Gm37515, Ppp1r12a, Lvrn, Cd34, Sbsn, Nmnat2, Slpi, Zfp950, Srsf11, Nkain4, Leng8, Gm17132, Cacna1a, Itga10, Ogn, Bmp4, Zc3h7a, Mgp, Nopchap1, Kirrel3,
Upf3b, Hps3, Col7a1, Nktr, Ren1, Fam193b, Eea1, Sema4g, Gripap1, Gm21244, Gm43960, Ankrd24, D930048N14Rik, Igfbp6, Cdk3, Ints6l, Raph1, Mprip, Igfbp5, Gas1, Sfpq, Pkhd1l1, Gm42669, Nop58, Spock2,
Gm43540, Sertm2, Ankrd16, Acrbp, Pign, Lmntd2, Vegfa, Egfl6, Sned1, Ago3, 6430550D23Rik, Zbed6, Cldn15, Grk1, Tnfsf13, Pnisr, Gm7162, Bnc1, C1s1, Msh5, Mbd6, Cxcl15, Pdpn, Upk3b, Basp1,
1600029O15Rik, Echdc2, Uvssa, Gabre, Cdh11, Col4a3, Upk1b, Kifc2, Rgs11, Rbm28, Pabpn1, Slc7a3, Cpt1b, Kmt5c, Gm14443, 9930111J21Rik2, Map4k2, Rhag, Fndc1, Cspp1, Ikbke, Ankrd12, Abcb1b, Col20a1, Gm43498

Down-regulated or lower (250):
Hps6, Atp6v1h, Pla2g7, Eif3m, Fcgr1, Hddc2, Pdgfc, Diras2, Slc40a1, Tbcd, Lcp2, Hk3, Trim32, Gbp2b, Ess2, Capza1-ps1, Dynll2, Lrp12, Gm9892, Gabarapl2, Zfp941, Tomm20, Ttc39c, Pla2g15, Nudt16l1,
Sdr42e1, Gng11, Pfn2, Mpeg1, Klrk1, Mmd2, Pex7, Fcgr4, Spin1, Rfwd3, Mocos, Gm21970, Spg21, C1qc, Gm7332, Pex5, Smad6, Ndfip1, Egflam, Coq8a, Ccnq, Ctss, Ppp1r36, Klra2, Pacrg, Clec4f,
Qdpr, Fam241b, Ifi47, Gm10241, Htatip2, Naglu, Dusp2, AI597479, Klhdc10, Adprh, Snip1, Mfap3, Cnbp, Trappc12, Igkc, Tspyl4, Nefh, Cd163, Hcls1, Mb21d2, Suox, Coro1a, Prmt7, Rasal3, Cybb,
Hgsnat, Amd2, D030056L22Rik, H1f0, Cd53, Aar2, Snx19, Lyplal1, Rchy1, Rfc4, Spon2, Folr2, Arhgap25, Fancf, Dusp6, Lrrc14, Slfn2, Nlrx1, Zfp696, Tmsb4x, Mfsd1, Tmem168, Ctnnd1, Aoah, Snrpe,
Pld4, Fcgr3, Hfe, Ttc27, Cnksr3, Irf4, Wdr6, Pgam1-ps2, Pwp2, Oaz2, Rbm3, Cyp7b1, Clec7a, Ptprm, Gm11847, Ccny, Rnf144b, Frmd6, Trim35, Nudt21, Tbca, Gpn1, Glb1l2, Fpr2, Tspyl1,
Spic, Med17, Dpy19l3, Pald1, Ikzf3, Alg2, Rps13-ps1, Cd207, Pcdhgb4, Dcaf12l1, Agxt, Cept1, Rassf3, Slc16a2, Atic, Trbc2, RP23-218K15.5, Bdkrb2, Tifa, Itk, Tmprss6, Ikzf1, Cdc42se2, Adamdec1, Tmem268,
Sdc3, Mrfap1, Copg2, Cd5l, Parl, Cdhr5, Rpl22l1, Dusp16, Ulk4, Zfp873, Eepd1, Cstf2t, Arl6ip1, Ighd, Pla2g5, Lamp2, Timd4, Aif1, Lgalsl, Hmgxb3, Maf1, Arhgap30, Gemin5, Gzmb, Rmnd5b,
Gulo, Clec4n, Ccni, Ptges3, Rgs14, Tmem128, Zfp212, Siglece, Cyb561d1, Pira1, Cd79b, Themis2, Zap70, Sell, Bbs9, Ncf4, Adrb2, Marchf1, Tasl2, Plbd1, Itgal, Gask1a, Sergef, Gm2223, Itgb2,
Nckap1l, Wfdc15b, Dynlt1-ps1, Psma2, Il10ra, Mlycd, Psma6, Eef1e1, Churc1, Rgl1, Bmal1, Nlrp3, Tmem70, Apmap, Tsr2, Parp12, Tipin, Gtf3c5, Spi1, Ctnna2, Pard6g, Il2rg, Plpp7, Cpq, Otud1,
Cd38, Cd300ld, Gzma, Gm6161, Rgs2, Gnb5, Tlr8, Id3, Uroc1, Dmac1, Cfap20dc, Ccl5, Tefm, Gm10705, Entrep1, Haus2, Znhit3, Psma5, Ear2, Marcks, Rpa1, Hexb, Calhm6, Leprotl1

Study: GSE73897
